Mirna-Seq Caco-2 Cobalt Oxyquinoline GSE158632 1
Homo sapiens, Enrichr library RNAseq Automatic GEO Signatures Human

Study: GSE158632
Set type: genes differentially expressed between conditions of a GEO RNA-seq study

Up-regulated or higher (250):
PSMB7, PSMC5, KLHL24, ABCB6, TMCC1, GABRE, PLEKHB2, GLA, GPI, LIPG, TALDO1, PSMD2, KDM2A, PI4K2A, QSOX1, SPRING1, PHF1, ALDOC, HELZ, TKT, LDHA, ACSL1, SELENOK, SCD, HSPA1A,
EGLN1, NPC1, ACSS2, YPEL5, ALS2, BCL2L13, ENO2, ITPKC, CLK3, FEM1C, MSANTD3, AIFM2, FDPS, NDRG1, IDS, MT1E, MT1X, GCLM, ERO1A, PFKP, SLC20A1, HSPA8, SLC6A6, SPATS2, RIMKLA,
SRXN1, CLTC, PSMB2, BLVRB, APOL1, SLC16A3, FTH1, UBE2O, P4HB, CD68, PSMB4, DEDD2, MT2A, DENND4C, FAF2, ZFAND5, PSMD1, DIAPH1, NAMPTP1, AKR1B10, PFKFB3, RLF, STYK1, PSMA7, APOL2,
PGK1, BHLHE40, P4HA1, UGDH, KDM3A, SUPT6H, PLCXD2, GSR, GPATCH2L, GBE1, BCAP31, CREM, UNKL, VLDLR, POR, CSTB, FAM162A, SAMD4B, PSMC6, PSMD11, ABHD4, TXNRD1, IDI1, MKNK2, DAP3,
KRT19, OSGIN1, TPI1, RNF24, FAM219A, EFNA1, LGALS8, HSP90AB1, WDR45B, ALDOA, FAM13A, PSMD3, ATP6V0E1, HBP1, BLCAP, EPB41, CA9, DNTTIP2, PSME4, HK2, MAFG, RBM15, HSPA1B, ZSWIM6, NEU1,
ANKZF1, ADPGK, BAG3, TBC1D15, GPAT3, MGST1, USP5, CRY2, AKT1S1, AKR1C1, HMGCR, RAB5IF, AHCYL1, TTC1, PSMC2, RIT1, PKM, MUC13, MORF4L2, PLEKHM3, BNIP3L, JUN, PSMD4, HILPDA, LMTK2,
PNPLA8, PLOD2, DNAJC2, IGFBP6, PGD, PCYT1A, HMGCS1, LAMA3, MRNIP, UBQLN1, PSMD14, LPIN1, PSMB1, UBC, CTSD, NPLOC4, FNIP1, TNIP1, ALKBH5, DNAJB6, SEC24D, PSMD6, FBXO30, OSER1, KDM5C,
RDH11, OSBPL2, GCLC, YWHAG, ECPAS, DYNC1H1, KLHL21, G6PD, PFKFB4, WBP2, GLRX, SLC5A3, PELO, DDIT4, UBR4, HSP90AA1, RNASET2, NAMPT, POFUT4, PSMD13, SLC2A1, PSMB3, INSIG1, SDCBP2, HSPH1,
GPX3, SLC6A8, CLK1, GABARAPL1, HMOX1, KIF1B, ADM, NSFL1C, SQSTM1, PSMD12, FOSL2, ABL2, PSMC4, PGAM1, PSMD8, ENO1, PDK1, UBXN4, BLOC1S2, KCMF1, MVD, DHCR7, KIAA1217, DNAJA1, PSAP,
MAP2K1, RRAGC, NAA25, EGLN3, ZNF292, MAP1A, VCP, WFS1, PHTF1, HLA-C, GAPDH, ZFAND2A, CRKL, IDE, FTL, KMT2C, ME1, EEIG1, UFD1, SPAG9, TBC1D17, ELF3, GBF1, AKR1C2, STX3

Down-regulated or lower (250):
ABCC3 ABCC4 ADAMTS6 ADGRG6 ADNP AJUBA ALDH3B1 ALDH7A1 AMOTL2 ANXA13 ANXA4 AQP3 AREG ARHGAP11A ARHGAP23 ARPIN ARSD ASPM ATIC ATP2C2 AURKA B3GALT5 BCAS1 BLM BORA
BRCA1 BTG2 C1RL CABLES1 CACNA1D CAD CALM2 CARD9 CCNA2 CCNB1 CCNB2 CCND1 CD24 CDC25B CDC42EP1 CDCA7 CENPE CENPF CEP55 CFTR CHAC1 CHAMP1 CIP2A CISD3 CLDN1
CLEC3A CNTRL CORO2A CRYBG1 CTDSPL DARS2 DBNL DENND2D DENR DEPDC1 DEPTOR DHFR DKC1 DLG3 DLGAP5 DNAJC22 DTX4 DUSP6 ECT2 EGFR EGR1 EML4 ENC1 ENDOD1 EPHB4
EREG ERN2 F2R F5 FAM219B FANCI FERMT1 FRAS1 FUT4 GALNT12 GALNT7 GART GATA2 GATD1 GDA GNAI1 GNPNAT1 GPATCH4 GRAMD1B H1-0 HCAR1 HEATR1 HMGB1 HMGB3 HOXB9
HS3ST1 ICMT IGF2BP3 IQGAP2 IRS1 ITGA1 IVD JADE1 KAT2A KCNE3 KIF21B KIF23 KIF4A KITLG KNSTRN LAD1 LIMS2 LMNB2 LMO4 LRATD2 LRRC8D MAOA MAP3K5 MARCKSL1 MAT2A
MBNL3 MECOM MEX3A MICAL2 MTBP MUC5AC MYC MYO1C MYOM3 NDC80 NEB NEU3 NFE2L3 NFYB NHS NIPSNAP1 NMUR2 NOSTRIN NOX1 NSD1 NT5E OSBPL5 OTULINL PCK2 PDCD11
PDE3B PDZK1 PHF19 PHLDA1 PHLDB1 PHYKPL PIGW PIK3C2B PIK3R1 PKDCC PKP2 PLA2R1 PLCD3 PLD1 PLEKHG2 PLEKHG4 PLK2 PM20D2 POF1B POFUT1 POGLUT1 POLR1B POU2AF3 PRICKLE4 PROM1
PSIP1 PSRC1 PTGS2 PTPN18 RANBP1 RASGRF2 RBMS2 RCC2 RGS2 RHOBTB3 RHOU RIOX2 ROCK2 ROR1 RP11-568K15.1 SAPCD2 SBSPON SEMA3C SEPHS1 SEPTIN8 SERPINB1 SIGMAR1 SLC12A2 SLC43A1 SLC44A2
SLC44A3 SLITRK6 SNTB1 SPDL1 SPIN3 SPTBN2 STEAP2 STEAP4 STMN1 SYK SYTL2 TARBP1 TASOR TBC1D31 TCAF1 TCF12 TESC TGFBR2 TGM2 THSD4 TIMCC TKFC TM4SF4 TMEM139 TMEM168
TMPO TNFSF15 TNRC18 TNS2 TNS4 TOP2A TPM1 TPX2 TRIM66 TRIOBP TRNP1 TSEN15 UBTF UCP2 ULBP1 USP40 VIL1 WDR35 WNK4 WWC1 ZBED3 ZC3H7B ZNF544 ZNF780B ZNRF3
